Gene set: CRCGN015_MCF10A.WT.HP_24H:I01
Species: Homo sapiens
Database: Harmonizome dataset Carcinogenome Chemical Perturbation Carcinogenicity Signatures
Description: benzyl-alcohol 99.96 um perturbation at 24 h in MCF10A.WT.HP (Carcinogenome)
Set type: small molecule perturbation
Association: gene-small molecule perturbation associations by differential expression of gene following small molecule perturbation
Measurement: gene expression by L1000 assay

Increased expression (30):
ARID5B SSBP2 ZW10 KDM5D WFS1 EIF1AY ADGRE5 CNRIP1 IDE LAGE3 INPP4B TBX2 SNAP25 DDX3Y WIF1 PRR7 AGR2 UTP3 MAP7 AKAP8 FCHO1 FGFR4 SLC10A3 MRGBP USP9Y
CCNF MIS18A NSG2 POLE2 TBPL1

Decreased expression (27):
HMG20B, MSN, NGRN, HSPA8, CDPF1, DSG2, CHMP4B, CNDP2, C2CD5, ALDOC, CREG1, ITGAE, SMC1A, BASP1, CAB39, COG4, SELE, GPX4, CD81, ACADVL, HSD17B1, KIFAP3, TKT, SHC2, TIMM9,
GALNT12, CD44
